Gene set: CPC009 PC3 6H-BRD-A11087911-10.0
Species: Homo sapiens
Database: Enrichr library LINCS L1000 Chem Pert
Set type: genes differentially expressed after treatment with a drug or compound
Resource: https://clue.io/

Up-regulated or higher (10):
- AURKA (aurora kinase A)
- APOE (apolipoprotein E)
- MELK (maternal embryonic leucine zipper kinase)
- ITCH (itchy E3 ubiquitin protein ligase)
- CALCRL (calcitonin receptor like receptor)
- ANKRA2 (ankyrin repeat family A member 2)
- IGHM (immunoglobulin heavy constant mu)
- EIF2B3 (eukaryotic translation initiation factor 2B subunit gamma)
- FOXC2 (forkhead box C2)
- RSU1 (Ras suppressor protein 1)

Down-regulated or lower (14):
ARID4B, AP3D1, ATF1, PCM1, EIF5A, EIF3M, HNRNPH3, BAHCC1, HBB, ARHGAP33, AGK, HAVCR1, CCNC, B4GALT4
